Organism: Homo sapiens
Source: Enrichr library Old CMAP
Set type: genes differentially expressed after treatment with a drug or compound
Resource: http://www.broadinstitute.org/cmap/

Up-regulated or higher (100):
PARD6A MYH10 INA ARHGAP29 AHNAK2 MYBL1 MOK RIMS3 PALLD PGBD5 EFNA3 RGL1 FGFR1 GIPC1 ENO2 TUBB2A BLVRA ZSWIM8 WDR19 H1-0 CASP9 DNM3 RPGRIP1L TPD52L1 GCH1
FGF9 TUBB4A BMERB1 ALDH8A1 ZSCAN16 KHK PCDH9 CHCHD7 TXK APBB2 CD59 ATP7A POU4F1 MARCHF2 KIF5C ITIH4 SERPINI1 CXADR TBC1D16 POLB SERPINB9 EPAS1 EPHB2 HEY1 TSPAN13
CSRP2 ARG2 PLS1 DAPK3 ASMTL DNAJC6 OPTN TMEM255A CPNE3 CYB5R1 DRC9 FKBP1B FBXL18 MARCKS NCAM1 MYO6 CREB3L1 BIN1 DYRK3 EFNA4 PCYOX1 RNASE4 GRK5 TUFT1 TRIM2
KIAA0513 SIRT4 NXN SPSB3 RETREG1 SPTLC2 MAPRE2 F11R MPZL1 TNFRSF11A STXBP1 CRISPLD2 CSRNP2 ARMC9 POGLUT2 NEU1 FARP2 EXPH5 EFNB2 PDE4DIP KCNJ2 RND1 PKIG AAMDC PCLO

Down-regulated or lower (100):
ADNP, ADORA3, ARRB1, ASPSCR1, BCOR, BDH1, C2CD2, C3AR1, CACNA2D3, CALHM2, CARD9, CBFA2T3, CCL2, CCR2, CD14, CD69, CDKN1B, CEBPE, CLEC5A, CTCF, CXCL8, CYTIP, DDX54, DOK2, ELF4,
EOGT, FCGR1BP, FES, FGL2, FGR, FMNL1, FOSL1, GFI1, GMIP, GPR18, GPR183, GTF2I, IFNGR2, IFRD2, IL1R2, IL6R, IRAG2, JADE1, KBTBD11, KCNN4, KEAP1, KLF11, LAIR1, LANCL2, LCP2,
LMO2, LOC728855, LTB, LYL1, MEPCE, MS4A6A, MX1, MYC, NETO2, NFE2, NFIC, P2RY2, PARP8, PLA2G7, PLEKHO1, PRDM13, PTPN6, PTPN7, RCBTB2, RGS19, RUNX1-IT1, S1PR4, SARS2, SLA, SLC43A1,
SNHG3, SPI1, SPRY2, STC2, TASL, TNF, TRABD, TRAC, TRIB3, TRIM13, TRIM8, TRMT2A, TRPM2, UCK2, URGCP, USP13, WT1, XAF1, YJU2, ZC3H4, ZEB2, ZFP36L2, ZMIZ1, ZNF282, ZNF787

Gene set: vorinostat-6179
